Gene list: CPC020 VCAP 6H-BRD-K64517075-10.0
Species: Homo sapiens
Database: Enrichr library LINCS L1000 Chem Pert
Set type: genes differentially expressed after treatment with a drug or compound
Resource: https://clue.io/

Up-regulated or higher (94):
ABCA5, ABCA6, ACAA2, ACO2, ADAMTS7, ADH5, ADRA2A, ADRA2B, AGRN, AK2, APOE, ARID5B, ARL4C, ATP6V0C, B9D2, BCAN, BCKDK, BMP7, CA4, CALU, CBLL1, CCHCR1, CCL11, CCL25, CD40,
CDC14A, CDC45, CEP72, CHML, COL1A1, CORIN, CPA4, CRBN, CREBBP, CRLF3, CSNK2A1, CTF1, CYP2J2, CYP2W1, DCAF11, DICER1, DLG1, DNAJC6, DSG2, DUSP10, EDEM2, EGFR, ERG, ESR1, EWSR1,
FBXL12, FOXI1, GARRE1, GCFC2, GLP2R, GNAT1, GRM5, HDAC6, HIGD1B, HLA-DOA, HNF4G, HOPX, HSP90B1, HSPG2, HSPH1, ICOS, IL4R, JUN, KAT6A, KRT10, LGALS4, MELK, MNAT1, MRM1, NAXD,
NEU2, NOTCH1, NOX1, NPHP4, NUP133, PKIG, PKLR, PLCE1, PPARG, PRDX3, PSMB1, PTGDR, RBM15B, REEP4, RPA1, RRP8, SNCA, TRIM13, ZNF586

Down-regulated or lower (33):
- ALDH9A1 (aldehyde dehydrogenase 9 family member A1)
- ALDOA (aldolase, fructose-bisphosphate A)
- ATP2A3 (ATPase sarcoplasmic/endoplasmic reticulum Ca2+ transporting 3)
- BAZ2A (bromodomain adjacent to zinc finger domain 2A)
- BIRC7 (baculoviral IAP repeat containing 7)
- CAPN6 (calpain 6)
- CBLB (Cbl proto-oncogene B)
- CDC42BPA (CDC42 binding protein kinase alpha)
- CDKN1A (cyclin dependent kinase inhibitor 1A)
- CLEC1B (C-type lectin domain family 1 member B)
- CNPPD1 (cyclin Pas1/PHO80 domain containing 1)
- DICER1 (dicer 1, ribonuclease III)
- EGFR (epidermal growth factor receptor)
- ESRRA (estrogen related receptor alpha)
- GNL3L (G protein nucleolar 3 like)
- ITPK1 (inositol-tetrakisphosphate 1-kinase)
- KAT7 (lysine acetyltransferase 7)
- KAZN (kazrin, periplakin interacting protein)
- KHDRBS3 (KH RNA binding domain containing, signal transduction associated 3)
- KIFBP (kinesin family binding protein)
- LPGAT1 (lysophosphatidylglycerol acyltransferase 1)
- LYRM1 (LYR motif containing 1)
- MLN (motilin)
- OXCT1 (3-oxoacid CoA-transferase 1)
- PAPPA2 (pappalysin 2)
- PIK3R3 (phosphoinositide-3-kinase regulatory subunit 3)
- PRY (PTPN13 like Y-linked)
- RETREG2 (reticulophagy regulator family member 2)
- RNMT (RNA guanine-7 methyltransferase)
- SMNDC1 (survival motor neuron domain containing 1)
- STAT5B (signal transducer and activator of transcription 5B)
- TAFAZZIN (tafazzin, phospholipid-lysophospholipid transacylase)
- ZYX (zyxin)
